Gene list: CPC008 A549 6H-ncgc00188773-01-10.0
Species: Homo sapiens
Database: Enrichr library LINCS L1000 Chem Pert
Set type: genes differentially expressed after treatment with a drug or compound
Resource: https://clue.io/

Up-regulated or higher (89):
AFF1, AGPAT1, ALDOB, ANKRD12, APMAP, ASAP2, ATP1B1, ATP2A3, B9D2, BRD3OS, CALY, CD81, CDC14A, CLCNKB, CLN3, COCH, CPOX, CREB1, CXCR5, CYP51A1, DBI, DCAF11, DMWD, DNAJC6, DNMT3A,
DYRK1B, EP300, FTSJ1, GABPB1, HSPA1L, HTR5A, HUNK, HUS1, ID3, ID4, IDH3A, IFNGR1, IL12A, IL17RC, IL22RA1, ITGB5, ITGB6, ITPR1, JUN, KIAA0894, KRIT1, LEPR, LPCAT4, LSM14A, MAP2K2,
MAP7D1, MARS1, MEIS3P1, MOCS2, NBR1, NCAPD2, NCR3, NOX1, NPAS1, NPR2, NR0B1, NR0B2, NR4A3, NRIP3, NRP1, P2RY14, P2RY2, PAX8, PDIA5, PGAM1, PPFIBP2, PPIA, PRPF18, PSMD10, PTGDR,
PTPN22, RBCK1, RFC5, RGS9, RTN3, TANC2, TES, TG, TM4SF1, TM9SF1, TRPM3, ZNF329, ZNF821, ZWILCH

Down-regulated or lower (45):
- HCG4 (HLA complex group 4)
- PAPPA2 (pappalysin 2)
- CD8A (CD8 subunit alpha)
- EDA2R (ectodysplasin A2 receptor)
- AMDHD2 (amidohydrolase domain containing 2)
- ATXN7L1 (ataxin 7 like 1)
- SOX11 (SRY-box transcription factor 11)
- AP3S2 (adaptor related protein complex 3 subunit sigma 2)
- CHERP (calcium homeostasis endoplasmic reticulum protein)
- HADHB (hydroxyacyl-CoA dehydrogenase trifunctional multienzyme complex subunit beta)
- PLXNA1 (plexin A1)
- AK2 (adenylate kinase 2)
- ABHD2 (abhydrolase domain containing 2, acylglycerol lipase)
- WDR26 (WD repeat domain 26)
- RGS5 (regulator of G protein signaling 5)
- TNFRSF4 (TNF receptor superfamily member 4)
- TATDN2 (TatD DNase domain containing 2)
- OXSM (3-oxoacyl-ACP synthase, mitochondrial)
- APBB2 (amyloid beta precursor protein binding family B member 2)
- ASB4 (ankyrin repeat and SOCS box containing 4)
- CDC40 (cell division cycle 40)
- DHRS2 (dehydrogenase/reductase 2)
- FANCI (FA complementation group I)
- GATA3 (GATA binding protein 3)
- PKLR (pyruvate kinase L/R)
- ETV1 (ETS variant transcription factor 1)
- DDR1 (discoidin domain receptor tyrosine kinase 1)
- NET1 (neuroepithelial cell transforming 1)
- CDK1 (cyclin dependent kinase 1)
- CEP135 (centrosomal protein 135)
- APEH (acylaminoacyl-peptide hydrolase)
- CHD3 (chromodomain helicase DNA binding protein 3)
- HNRNPH2 (heterogeneous nuclear ribonucleoprotein H2)
- PTGS1 (prostaglandin-endoperoxide synthase 1)
- AURKA (aurora kinase A)
- CIB2 (calcium and integrin binding family member 2)
- RPL18 (ribosomal protein L18)
- CD86 (CD86 molecule)
- SLC22A1 (solute carrier family 22 member 1)
- GFPT1 (glutamine--fructose-6-phosphate transaminase 1)
- MYO1F (myosin IF)
- AP1M2 (adaptor related protein complex 1 subunit mu 2)
- CNPPD1 (cyclin Pas1/PHO80 domain containing 1)
- CCDC81 (coiled-coil domain containing 81)
- DEPDC5 (DEP domain containing 5, GATOR1 subcomplex subunit)
